Set: GSE76425_0_v_10_lenalidomide_human
Species: Homo sapiens
Database: Harmonizome dataset RummaGEO Drug Perturbation Signatures
Description: bmpc mm n/ normal plasma cells disease state bone marrow vs pdlen7 mm 30 multiple myeloma cells disease state patients bone marrow (RummaGEO, )
Study: GSE76425
Link: https://rummageo.com/term-search?q=GSE76425
Set type: drug perturbation
Association: gene-drug perturbation associations by differential expression of gene following drug perturbation
Measurement: gene expression by RNA-seq

Increased expression (1196):
AACS, AADACL2, AARS1, AASS, ABCA10, ABCC2, ABHD12, ABHD4, ABL2, ABTB2, ACAD11, ACADVL, ACBD3, ACKR3, ACOD1, ACP5, ACSM4, ACTA1, ACTL8, ADA, ADAM12, ADAM22, ADAM28, ADAMDEC1, ADAMTS12,
ADAMTS9, ADAR, ADCY1, ADCYAP1R1, AFDN, AFG1L, AGAP5, AGAP9, AGBL3, AGXT, AHCTF1, AHI1, AHNAK2, AHRR, AIM2, AK4, AKAP6, ALDH1L1, ALDH8A1, ALDOB, ALG2, ALG8, ALOX12B, AMBN, AMPH,
ANGEL2, ANGPTL1, ANKFN1, ANKRD23, ANKRD30A, ANKRD33B, ANKRD34A, ANKRD37, ANKZF1, ANO3, ANXA10, APBB2, APOL6, ARFGEF3, ARFIP2, ARHGAP32, ARHGAP39, ARHGAP44, ARHGEF19, ARHGEF2, ARID5B, ARL14, ARMCX2, ARMCX3, ARX,
ASAH2B, ASB5, ASCC3, ASCL1, ASH1L, ASIC4, ASNS, ASXL1, ATF5, ATOSA, ATOX1, ATP13A1, ATP6V1C2, ATP6V1G3, AVEN, AVIL, B3GALNT2, B3GNT9, B4GALNT1, B4GALT3, B4GALT7, BAIAP3, BCAN, BCAR3, BCL9,
BCS1L, BDKRB1, BEND3, BET1, BGLAP, BHLHA15, BICD1, BLNK, BMAL2, BMP6, BNIPL, BPNT1, BTG2, BTN2A2, C10orf90, C17orf100, C17orf67, C1orf167, C1orf21, C1orf53, C1orf56, C1orf74, C1QTNF6, C21orf91, C3orf52,
C3orf70, CACNB3, CACNG3, CADM1, CALHM4, CALML6, CALU, CAMK2N2, CAMSAP2, CAND2, CAPN13, CAPN2, CAPSL, CARMIL3, CARS1, CASP3, CASP7, CATSPER3, CAV1, CAV2, CAVIN4, CBLN1, CBLN3, CBX6, CCDC102A,
CCDC110, CCDC74A, CCDC78, CCND2, CCNI2, CCNL2, CCNO, CCNP, CCT3, CD180, CD200R1, CD40, CD44, CD46, CD59, CDC42BPB, CDH24, CDIN1, CDK14, CDK5RAP3, CDKN2A, CDKN2B, CEACAM16, CELSR3, CEMIP,
CEP170, CEP170B, CEP70, CEP83, CFAP54, CFAP57, CFHR1, CFHR3, CFL2, CGB3, CGB7, CGN, CHCHD4, CHIA, CHIC1, CHODL, CHPF, CHRM3, CHRNA1, CHRNA5, CHRNB2, CHTOP, CIART, CLCN6, CLHC1,
CLIC4, CLIC5, CLOCK, CLPTM1L, CNKSR1, CNPY2, CNTN5, CNTNAP1, COASY, COBLL1, COCH, COL11A2, COL12A1, COL24A1, COL4A3, COL4A4, COL4A5, COL5A2, COMMD3-BMI1, COPA, COPG1, COQ4, CPLX3, CPNE7, CPO,
CRHR2, CRLF1, CROT, CRTC2, CRYBG3, CRYM, CSAD, CSF2, CSH2, CSMD1, CSNK1E, CSPP1, CSRP1, CSRP2, CTIF, CTSK, CUL7, CXCL10, CXCL13, CXCL9, CXXC1, CXXC4, CYB561, CYB5D1, CYB5R1,
CYCS, CYP27B1, CYP2C8, CYP2E1, DAD1, DCAF4L1, DCAF8, DCC, DCDC2C, DCUN1D3, DEFB4B, DENND1B, DENND2B, DENND5B, DEPTOR, DESI2, DGKE, DGKI, DHDDS, DIO2, DIPK1A, DIRAS2, DLGAP3, DNAH12, DNAH3,
DNAH7, DNAJC10, DNAJC12, DNLZ, DOCK4, DOK4, DOK5, DPAGT1, DPF3, DST, DTX3, DUSP5, DYNC1LI2, E2F6, EARS2, ECPAS, EDN1, EDN2, EEF2K, EEF2KMT, EFCAB12, EFHC1, EFR3B, EGFL7, EIF4A2,
ELL2, ELMOD1, ELOVL4, EME2, EML6, EMX1, ENAM, ENDOU, ENO2, ENO3, ENPP6, ENTPD4, ENTPD6, ENTPD8, ENTREP2, EPHA10, EPHA8, EPRS1, ERC2, ERGIC2, EVA1A, EXOG, EXT1, EXTL2, EYA2,
FAAH2, FAIM, FAM111B, FAM114A1, FAM133A, FAM135A, FAM161A, FAM171A1, FAM171B, FAM186B, FAM219A, FAM3C, FAM53A, FAM78B, FAM86B2, FARP2, FATE1, FBF1, FBXL6, FBXO10, FBXO16, FBXO28, FBXO46, FBXW8, FCRL3,
FCRLB, FCSK, FDPS, FER1L6, FGF10, FGF13, FICD, FKBP14, FKBP2, FKBP7, FKTN, FLAD1, FMNL2, FMNL3, FNBP4, FNDC3A, FOXB1, FOXC2, FOXD1, FOXD4L3, FRAS1, FRK, FRMD6, FRMPD4, FSD1L,
FSIP2, FTSJ1, FYCO1, FZD7, GABRA3, GABRB2, GABRG2, GABRR2, GADD45A, GAGE12F, GAGE2A, GAGE2E, GALK2, GALNT14, GALNT15, GALNT18, GARIN2, GARNL3, GARS1, GAS6, GCNA, GDPD2, GEMIN7, GFPT1, GJA3,
GJB2, GLMP, GLRX2, GLS2, GLT8D2, GLYATL1, GMNN, GMPPA, GNAI1, GNL3, GNPAT, GOLGA2, GOLGA3, GOLGA8A, GOLGB1, GOLM1, GON4L, GORAB, GORASP2, GPATCH2, GPATCH4, GPC4, GPD1, GPHN, GPHRA,
GPHRB, GPR15LG, GPR19, GPR63, GPRIN1, GPSM1, GRAMD1C, GREB1, GRID2IP, GRM8, GSDMB, H1-2, H2AC6, H2BC12, H2BC21, H2BC4, H2BC5, H2BW2, HAX1, HDAC9, HDLBP, HDX, HEATR1, HECTD2, HEPHL1,
HERC5, HERC6, HEY1, HHIPL2, HID1, HIF1A, HM13, HNRNPCL4, HOMER1, HOOK2, HOXB6, HOXB7, HOXC4, HPCAL1, HPX, HSD11B1, HSD17B6, HSD17B7, HSD3B1, HSF4, HSP90B1, HSPA12A, HSPA13, HSPA5, HTR4,
IARS1, IBTK, ICAM1, IFI16, IFI6, IFIH1, IFITM5, IFNLR1, IGF1, IGSF9, IKZF3, IL12A, IL12B, IL17F, IL20RB, IL2RG, IL4I1, IL6ST, ILDR1, ILF2, IMPG1, INPP5F, INSRR, IPO9, IQCB1,
IRF4, IRS1, IRX5, ISCU, ISL2, ITGA10, ITGA3, ITGB7, ITGB8, ITPR3, JAKMIP2, JCHAIN, JMJD4, KANK1, KCNA2, KCND2, KCNH8, KCNK2, KCNK4, KCNK9, KCNN3, KCNQ5, KCNS1, KCNS3, KCP,
KCTD8, KDELR3, KDSR, KHDC1, KHDC4, KHDRBS3, KIAA0040, KIAA1549L, KIF1A, KIF1C, KIF21A, KIFAP3, KLC1, KLC3, KLHL4, KLHL5, KLK4, KREMEN2, KRT16, KRTAP5-11, KRTCAP2, L3MBTL4, LAMB3, LAMC1, LAMP3,
LAP3, LAX1, LBX2, LCE1C, LEAP2, LEFTY2, LGALS13, LHB, LHFPL3, LHX8, LMAN1, LMBR1, LMLN, LNC-LBCS, LOC102724560, LOXL2, LPCAT4, LPIN1, LRGUK, LRIF1, LRIG3, LRP6, LRP8, LRRC15, LRRC39,
LRRC8C-DT, LRRK1, LRRTM4, LSAMP, LSMEM1, LTAP1, LURAP1L, LY6D, LY96, LYG1, LZTR1, MAF, MAGEB17, MAGEB2, MAGEC1, MAGEC2, MAGEC3, MAGED1, MAGI3, MAN2A1, MANEA, MANEAL, MANF, MAP1B, MAP3K21,
MAP3K6, MAP4, MAP4K3, MAPK11, MAPK13, MAPK8IP3, MAPKAPK2, MAPRE3, MARK1, MARS1, MC1R, MCC, MCEE, MCIDAS, MCTS2, MDM2, MEF2D, MEIS2, MELTF, METAP1D, METAP2, METTL18, METTL25B, MFF, MFGE8,
MFSD2A, MGA, MGAT4C, MIXL1, MKX, MLF1, MMACHC, MMP16, MMP19, MOGAT2, MORF4L2, MOSMO, MOXD1, MPZL1, MRNIP, MRPL24, MRPS21, MRPS27, MSANTD3-TMEFF1, MSH4, MSMO1, MSTO1, MTA3, MTARC2, MTCL1,
MTHFD2, MTRR, MUC12, MUC20, MUC3B, MX1, MYBPC2, MYCBP2, MYDGF, MYF6, MYH15, MYH16, MYH4, MYH8, MYO1E, MYO5A, MYO5B, MYO6, MYOCD, MZB1, NABP1, NAMPT, NAPG, NAT8, NAT9,
NAV1, NBEA, NBPF10, NBPF14, NBPF19, NCDN, NCOA3, NDNF, NDUFAF1, NDUFAF6, NEB, NECAB3, NECTIN3, NEK11, NEK6, NETO2, NEUROG2, NFATC4, NFE2L1, NFE2L3, NFKB2, NFX1, NFXL1, NHLH1, NHSL1,
NINL, NIPA1, NIPAL1, NIT2, NKAIN2, NLGN3, NMRK1, NOL3, NOLC1, NOMO1, NOMO2, NOTCH2NLB, NOXO1, NPC1L1, NPIPB11, NPIPB5, NPIPB6, NRBP2, NRG2, NRN1, NT5E, NTAN1, NTAQ1, NTRK3, NUAK1,
NUGGC, NVL, NXPE1, NXPE3, ODAD2, ODR4, ONECUT1, OPCML, OR13A1, OR5A2, OR5B2, OR5B21, ORC3, ORMDL1, OSBPL6, OTUB2, OTX1, OXSM, P2RX4, P2RX5, P2RY10, P3H3, P4HA2, PAGE1, PALM2AKAP2,
PALS1, PALS2, PANX1, PAPLN, PAPPA2, PAPSS2, PARD3, PARP1, PARP2, PARP3, PARP6, PAWR, PCDH7, PCDHGA9, PCDHGB3, PCDHGB4, PCDHGC3, PCDHGC4, PCGF2, PDCD5, PDE1B, PDE4DIP, PDE8A, PDZK1, PEA15,
PEG10, PERM1, PERP, PGM3, PI15, PIAS3, PIGG, PIK3C2A, PIK3C2B, PIM2, PIP5K1A, PITPNB, PJVK, PLA2G4C, PLAAT2, PLCB4, PLCD4, PLD2, PLEKHN1, PLK2, PLXNA1, PLXNA2, PMM2, PMVK, PODXL,
POGZ, POLM, POLN, POLR3B, POLR3D, POPDC1, POPDC3, POSTN, POU2AF1, POU2AF2, POU2AF3, POU4F1, PPFIA3, PPM1K, PPP1R10, PPP1R13B, PPP1R14D, PPP1R3G, PPWD1, PRCC, PRDM1, PRDM15, PRDX4, PRKD2, PRKRIP1,
PRODH, PRPF3, PRPF39, PRRC2C, PSAT1, PSEN2, PSMB4, PSME2, PTGES2, PTPN13, PTPRD, PTPRF, PTPRG, PTPRK, PTPRR, PTPRT, PXDC1, PYGB, QTRT1, RAB17, RAB24, RAB26, RAB3B, RAB3GAP2, RAB40A,
RABEP2, RABGGTB, RAD9A, RALGPS2, RAPGEF4, RAPH1, RARS2, RASAL1, RASAL2, RASGRF1, RASGRP3, RASSF6, RASSF8, RBBP5, RBFOX2, RBM25, RBM39, RBMXL2, RIMS1, RINT1, RIOX2, RMP64, RNF207, RNF215, RORB,
RPL39L, RPN2, RPRM, RRAS2, RTKN, RTL8A, RUFY4, RUNX2, RWDD2A, RWDD2B, RXYLT1, S100A1, S100A13, SAMD11, SAMD4B, SART3, SATB2, SAXO2, SBDS, SCAMP3, SCART1, SCFD1, SCIN, SCN2A, SCNN1B,
SCNN1G, SCRN1, SCYL3, SDC1, SEC11C, SEC13, SEC14L2, SEC16B, SEC24A, SEC24D, SEC61A1, SEC61A2, SELENOT, SEPTIN3, SERPINA2, SERTM2, SETD7, SGCE, SGCZ, SGK1, SH2B2, SH3PXD2A, SH3RF1, SHANK1, SHB,
SHBG, SHC1, SHISA4, SHROOM1, SHROOM3, SLAMF1, SLAMF7, SLC10A6, SLC17A7, SLC17A9, SLC19A2, SLC23A1, SLC23A3, SLC25A16, SLC25A23, SLC25A25, SLC25A27, SLC25A4, SLC25A44, SLC25A47, SLC2A11, SLC2A12, SLC35B1, SLC35B2, SLC35F2,
SLC35F4, SLC35G2, SLC38A2, SLC39A14, SLC39A7, SLC41A1, SLC41A2, SLC44A5, SLC4A11, SLC50A1, SLC7A11, SLC7A6, SLC9A7, SLCO5A1, SLN, SLTM, SLX1B, SMAD5, SMG5, SNAP25, SNAP47, SND1, SNX24, SNX25, SOCS4,
SPACA3, SPATA17, SPATS2, SPCS2, SPINK1, SPINK13, SPMIP1, SPRED1, SPRN, SPTAN1, SREK1, SRP19, SRPRB, SRSF6, SS18, SSR3, SSR4, SSX1, ST6GAL1, ST8SIA2, STARD13, STARD9, STK32A, STK36, STK38L,
STRIP2, STXBP6, SUSD5, SWT1, SYBU, SYNDIG1L, SYNGR3, SYT1, SYT16, SYTL2, SYTL5, TAF1A, TAF1D, TANC1, TARS2, TBC1D12, TBC1D17, TBC1D26, TBC1D28, TBC1D30, TBC1D3I, TBCE, TBL2, TBR1, TBX2,
TCTN1, TDO2, TECTA, TEKT4, TEKT5, TELO2, TERT, TEX9, TFB2M, TFG, TG, TGM1, THSD1, THSD4, TIFA, TIMM17A, TLE6, TLL2, TM9SF1, TMCO1, TMEM147, TMEM150A, TMEM156, TMEM178A, TMEM178B,
TMEM198, TMEM214, TMEM263, TMEM268, TMEM31, TMEM38B, TMEM39A, TMEM74, TMEM74B, TMEM79, TMPRSS15, TMTC3, TNFRSF13B, TNFRSF17, TOMM40L, TOR1AIP2, TOR3A, TP53INP1, TP73, TPD52, TPM4, TPTE2, TRAM2, TRIM25, TRIM3,
TRIM36, TRIM46, TRIM47, TRIO, TRIP10, TRPA1, TRPV1, TRPV3, TSACC, TSC1, TSEN15, TSLIG3A, TSPAN7, TTC21A, TTLL7, TUFT1, TULP4, TXLNA, TXNDC15, TXNDC5, TYRP1, TYW1B, TYW3, UAP1, UBA5,
UBA6, UBAP2L, UBD, UBE2G2, UBE2Q1, UBE2QL1, UBE3D, UBQLN2, UBQLN4, UBR5, UBXN8, UCK2, UCKL1, UCMA, UFM1, UFSP2, UGGT2, UHMK1, UNC13C, UNC79, UQCC6, USF1, USO1, USP35, USP40,
USP53, UTP25, VARS1, VAV2, VCX3B, VDR, VEGFA, VEGFB, VOPP1, VPS45, VWA3A, WARS1, WDR17, WDR19, WDR27, WDR36, WDR6, WDR72, WDR87, WFDC5, WFS1, WNT5A, WNT5B, WSCD1, XAGE1A,
XBP1, XIAP, XIRP1, XKR6, XPR1, XRRA1, YARS1, YY1AP1, ZBP1, ZBTB38, ZBTB41, ZC2HC1A, ZC3H11A, ZCCHC7, ZDHHC11, ZDHHC11B, ZDHHC8, ZDHHC9, ZEB1, ZFP37, ZFP64, ZIC2, ZMIZ2, ZNF189, ZNF195,
ZNF214, ZNF215, ZNF224, ZNF235, ZNF267, ZNF274, ZNF280C, ZNF281, ZNF425, ZNF519, ZNF532, ZNF577, ZNF692, ZNF728, ZNF841, ZNG1B, ZNG1E, ZPBP2, ZSCAN20, ZSCAN30, ZYG11A

Decreased expression (526):
ABCA13, ABO, ABTB1, ACADS, ACAP1, ACKR1, ADAMTS10, ADD1, ADGRG3, ADHFE1, ADRA1A, ADRA2A, AGFG2, AIF1L, ALDH3B1, ALDH4A1, ALOX12, ALOX5AP, AMIGO1, AMT, ANKRD18A, ANKRD65, ANO7, ANXA11, ANXA3,
AP2B1, AP5B1, APBB1, APEH, APOB, ARF5, ARHGAP15, ARHGAP45, ARHGAP9, ARHGDIB, ARHGDIG, ARHGEF1, ARMH1, ARMH2, ARRB2, ASH2L, ATOSB, ATP8B4, ATP9A, AZU1, B3GNT2, B4GALT5, BACE2, BIRC2, BLOC1S1,
BLVRB, BMX, BPI, BSPRY, C11orf21, C19orf84, C1orf198, C1QTNF4, C2CD4B, C2orf68, C3orf80, C4BPA, C4B_2, CALM3, CAPN1, CCL5, CCNA2, CCNB2, CCND3, CCNE1, CCNI, CD177, CD2, CD226, CD3D,
CD3E, CD40LG, CD82, CD99, CDA, CDC42BPA, CDKN2C, CDKN2D, CDKN3, CEACAM8, CEBPD, CEBPE, CES1, CFAP119, CHEK1, CHI3L1, CITED4, CLEC11A, CLEC1B, CLEC2L, CLEC4E, CNN2, CNTFR, COL17A1, COL18A1,
COL23A1, COL6A6, COMMD9, CORO2A, CRACR2A, CRH, CRIPTO3, CRLF3, CRYGD, CSNK1A1L, CST7, CSTA, CTDSP1, CTDSPL, CTNNBIP1, CTSG, CYP2A6, CYP4F3, CYTL1, DACH1, DCAF11, DEFA1, DEFA4, DENND1C, DGKZ,
DHFR, DHRS3, DLC1, DNAH10, DOC2B, DUSP13A, DUSP21, DUT, ECRG4, EFCC1, EFHD2, EGF, ELANE, EMB, EMID1, ENGASE, EPCAM, EPHA1, EPHB6, ERLN, ESAM, ETHE1, F8A1, FAM131B, FAM162B,
FAM178B, FAM228A, FAM78A, FAM90A24, FERMT3, FEZF2, FKBP8, FLOT2, FN3K, FNBP1, FNDC10, FOXJ2, FRAT1, FRAT2, FURIN, FUT1, FUT4, FXYD3, FYN, GABARAPL2, GATA1, GBGT1, GJA4, GKN2, GLIPR2,
GLRX5, GLYCTK, GMFG, GNA15, GNAQ, GNB2, GOLGA7B, GOLGA8M, GP1BA, GP5, GP6, GPA33, GPR12, GPR153, GPSM3, GPX1, GRK6, GRTP1, GTF3A, H2AC4, H2AZ2, HADHA, HAGH, HAUS4, HBA1,
HBA2, HBQ1, HCST, HDAC4, HEBP1, HENMT1, HHEX, HIRA, HLA-G, HMGB1, HMGB2, HMGB3, HMGN2, HMGN5, HPDL, HSBP1L1, ICA1, ICAM3, IFITM2, IGFBP2, IGFBP7, IGSF9B, IL17RA, IL32, IL40,
IL4R, IL6ST-DT, IMPA2, IRF2BP1, IRS2, ITGA2B, ITGA9, ITGAM, ITPK1, KANK4, KBTBD11, KBTBD7, KCNQ4, KLF1, KLHDC8B, KLHL13, KRT1, LAG3, LCK, LCN2, LDB2, LGALS12, LHX6, LIN7A, LKAAEAR1,
LMNB1, LPO, LRATD2, LRCH4, LRIG1, LRP3, LRP5, LY6G6F, LYL1, MACROH2A1, MANSC1, MAP3K15, MAPKAPK3, MAZ, MCHR1, MCM5, MEGF6, MGAT5, MICALL2, MID1IP1, MMP27, MMP28, MOSPD3, MPIG6B, MPO,
MPP7, MPST, MRPL57, MSRA, MTARC1, MTURN, MVB12B, MYH9, MYO1F, MYO7B, MYOM1, NAALADL1, NADSYN1, NANOS3, NAP1L3, NATD1, NCAPD2, NCOR2, NECTIN1, NEFL, NHLRC1, NKG7, NLRP3, NMI, NOG,
NRGN, NRTN, NSG1, NUDT16L1, OAT, OLFM2, OR52N4, OR6N1, OR6N2, OR8H2, ORM1, OSBPL5, PABPC3, PADI2, PADI4, PAGE2, PARVB, PATZ1, PCBP1, PCBP3, PCLAF, PCNA, PCSK1N, PDZD4, PDZD8,
PEMT, PF4, PGAP1, PGLYRP1, PHACTR2, PI16, PIGS, PIWIL4, PKN1, PKN3, PLIN4, PLIN5, PLK1, PLPP4, PLPPR3, PNMA6E, PNPLA2, PPP1CA, PPP1R14A, PPP6R1, PPT2, PRAM1, PRMT6, PROC, PROM1,
PRR11, PRR27, PRR5, PRRT4, PRSS21, PRSS57, PRTN3, PRX, PRXL2B, PSMB10, PTGS1, PTMA, PTPN18, PTPN22, PTPRCAP, PVRIG, PXMP2, QARS1, RAB37, RAB3IL1, RAB44, RAP1A, RASAL3, RASL11A, RBBP8NL,
RBPMS2, RCAN1, RCAN3, REPS1, RETREG1, RFLNB, RGL4, RGS10, RHOF, RHOG, RIPK4, RNASE2, RNASEH2C, RNF166, RNF26, RNF5, ROGDI, RPIA, RPS6KA1, RRAGA, RSU1, RTL4, RTN4RL1, RUNX1, RXFP1,
S100A9, S100P, S1PR4, SACK1F, SALL2, SAMD3, SDHAF3, SELENOP, SERPINB1, SFRP1, SFRP2, SHISA5, SHLD1, SHROOM4, SIGIRR, SIPA1, SLA2, SLC16A7, SLC25A6, SLC43A1, SLC44A2, SLC48A1, SLC5A4, SLC66A2, SLC7A10,
SLC8A3, SLFN12L, SLPI, SLX1A, SMIM1, SMIM10, SMIM24, SMIM43, SNTB1, SNX3, SP8, SPA17, SPNS2, SPNS3, SRI, STAT5A, STAT5B, STING1, STK32C, STMN3, STMP1, STOM, STOX2, STXBP2, STXBP5,
SVIP, SVOPL, SYNGR1, SYTL4, TACC3, TACSTD2, TALDO1, TARM1, TARP, TBC1D22B, TCN1, TENT5A, TESC, TESMIN, TESPA1, TFDP1, THOC7, THRA, TINAGL1, TKT, TMC6, TMC8, TMEM164, TMEM179, TMIGD2,
TMPO, TNFSF12, TNRC6C, TOR2A, TRIB2, TRIL, TRIM40, TSC22D4, TSPAN14, TSPAN17, TSPAN18, TSPO, TSTD1, TTC38, TTC39A, TTC39C, TUBA1B, TYMS, UBAC1, UBL7, UBTF, UGT2B17, UPK3A, UROD, UTF1,
VHL, VMA22, VPS26B, WBP2, WDTC1, WFDC1, WNT6, WRNIP1, WWP2, XXYLT1, YBX2, ZBED1, ZBTB4, ZDHHC12, ZDHHC24, ZDHHC3, ZFPM1, ZNF414, ZNF428, ZNF429, ZNF516, ZNF69, ZNF792, ZNF80, ZNF853,
ZNF865
